Organism: Homo sapiens
Source: Harmonizome dataset LINCS L1000 CMAP Signatures of Differentially Expressed Genes for Small Molecules
Set type: small molecule perturbation
Association: gene-small molecule associations by differential expression of gene following small molecule perturbation
Measurement: gene expression by L1000 assay

Increased expression (29):
ADH1B, RPS11, RRS1, ELOVL6, NREP, MYC, CEBPA, GLUL, FOS, MKNK2, MAFB, MGLL, SELENOP, PLIN2, ANXA1, FHL2, IGFBP7, SCG5, MPO, TLR4, CXCL8, TLE1, FOSL1, CFI, TACSTD2,
LTF, GATM, PLK2, FABP5

Decreased expression (9):
- ARID5B (AT-rich interaction domain 5B)
- ATP1B1 (ATPase Na+/K+ transporting subunit beta 1)
- CCNG2 (cyclin G2)
- CREBL2 (cAMP responsive element binding protein like 2)
- FGFR2 (fibroblast growth factor receptor 2)
- H4C3 (H4 clustered histone 3)
- HOXA10 (homeobox A10)
- MACF1 (microtubule actin crosslinking factor 1)
- TMSB15A (thymosin beta 15A)

Set: BRD-K40656405_-666_HT29_6.0_h_10.0_um
